Organism: Homo sapiens
Source: Harmonizome dataset Carcinogenome Chemical Perturbation Carcinogenicity Signatures
Set type: small molecule perturbation
Association: gene-small molecule perturbation associations by differential expression of gene following small molecule perturbation
Measurement: gene expression by L1000 assay

Increased expression (21):
- TATDN2 (TatD DNase domain containing 2)
- MYLK (myosin light chain kinase)
- STIMATE (STIM activating enhancer)
- P4HTM (prolyl 4-hydroxylase, transmembrane)
- NUDT9 (nudix hydrolase 9)
- PNKP (polynucleotide kinase 3'-phosphatase)
- INPP4B (inositol polyphosphate-4-phosphatase type II B)
- CLPX (caseinolytic mitochondrial matrix peptidase chaperone subunit X)
- CIAO3 (cytosolic iron-sulfur assembly component 3)
- PPARG (peroxisome proliferator activated receptor gamma)
- PRKCH (protein kinase C eta)
- HOXA10 (homeobox A10)
- WASF3 (WASP family member 3)
- KIF20A (kinesin family member 20A)
- PTDSS1 (phosphatidylserine synthase 1)
- TGFBR2 (transforming growth factor beta receptor 2)
- TREM1 (triggering receptor expressed on myeloid cells 1)
- TIAM1 (TIAM Rac1 associated GEF 1)
- CYCS (cytochrome c, somatic)
- MCUR1 (mitochondrial calcium uniporter regulator 1)
- IKZF1 (IKAROS family zinc finger 1)

Decreased expression (25):
- SLC7A5 (solute carrier family 7 member 5)
- PCNA (proliferating cell nuclear antigen)
- IARS2 (isoleucyl-tRNA synthetase 2, mitochondrial)
- ENOPH1 (enolase-phosphatase 1)
- PCK2 (phosphoenolpyruvate carboxykinase 2, mitochondrial)
- CASP7 (caspase 7)
- TXNDC9 (thioredoxin domain containing 9)
- LDHD (lactate dehydrogenase D)
- CDC20 (cell division cycle 20)
- GOLT1B (golgi transport 1B)
- CDKN1B (cyclin dependent kinase inhibitor 1B)
- RPS4Y1 (ribosomal protein S4 Y-linked 1)
- TLR4 (toll like receptor 4)
- TARBP1 (tRNA guanosine 2 -O-methyltransferase TARBP1)
- TRIB3 (tribbles pseudokinase 3)
- ADI1 (acireductone dioxygenase 1)
- CASP3 (caspase 3)
- TLCD3A (TLC domain containing 3A)
- AZGP1 (alpha-2-glycoprotein 1, zinc-binding)
- WASHC4 (WASH complex subunit 4)
- CNDP2 (carnosine dipeptidase 2)
- DDIT4 (DNA damage inducible transcript 4)
- CTNND1 (catenin delta 1)
- RAI14 (retinoic acid induced 14)
- GNAS (GNAS complex locus)

Set: CRCGN014_HEPG2_3H:G17
n-nitrosodiethanolamine 39.4 um perturbation at 3 h in HEPG2 (Carcinogenome)
